CPC013 HCC515 6H-BRD-U82589721-10.0
Homo sapiens, Enrichr library LINCS L1000 Chem Pert

Set type: genes differentially expressed after treatment with a drug or compound
Resource: https://clue.io/

Up-regulated or higher (92):
- ATP2C1 (ATPase secretory pathway Ca2+ transporting 1)
- BAX (BCL2 associated X, apoptosis regulator)
- PLA2G2E (phospholipase A2 group IIE)
- ERG (ETS transcription factor ERG)
- ABI3BP (ABI family member 3 binding protein)
- NOP14-AS1 (NOP14 antisense RNA 1)
- FAM234B (family with sequence similarity 234 member B)
- CCND3 (cyclin D3)
- RAD50 (RAD50 double strand break repair protein)
- MTFR1 (mitochondrial fission regulator 1)
- CACTIN (cactin, spliceosome C complex subunit)
- CRADD (CARD and death domain containing adaptor protein)
- MSRA (methionine sulfoxide reductase A)
- EI24 (EI24 autophagy associated transmembrane protein)
- C2orf72 (chromosome 2 open reading frame 72)
- ACTL7B (actin like 7B)
- INKA2 (inka box actin regulator 2)
- AMZ2 (archaelysin family metallopeptidase 2)
- NPM3 (nucleophosmin/nucleoplasmin 3)
- EPS8 (EGFR pathway substrate 8, signaling adaptor)
- PPP2R5D (protein phosphatase 2 regulatory subunit B'delta)
- CCKBR (cholecystokinin B receptor)
- NFIB (nuclear factor I B)
- CRAT (carnitine O-acetyltransferase)
- FAM184A (family with sequence similarity 184 member A)
- DTNB (dystrobrevin beta)
- ALDH6A1 (aldehyde dehydrogenase 6 family member A1)
- CDH2 (cadherin 2)
- TAF1A (TATA-box binding protein associated factor, RNA polymerase I subunit A)
- AMDHD2 (amidohydrolase domain containing 2)
- GH1 (growth hormone 1)
- BAZ2A (bromodomain adjacent to zinc finger domain 2A)
- SEC61A2 (SEC61 translocon subunit alpha 2)
- EXT1 (exostosin glycosyltransferase 1)
- VIPAS39 (VPS33B interacting protein, apical-basolateral polarity regulator, spe-39 homolog)
- EFR3B (EFR3 homolog B)
- UTP14A (UTP14A small subunit processome component)
- AGTR1 (angiotensin II receptor type 1)
- ARF6 (ARF GTPase 6)
- HUS1 (HUS1 checkpoint clamp component)
- CASP10 (caspase 10)
- P4HA2 (prolyl 4-hydroxylase subunit alpha 2)
- IGFBP1 (insulin like growth factor binding protein 1)
- H2BC4 (H2B clustered histone 4)
- ARID5B (AT-rich interaction domain 5B)
- ANKRD34C (ankyrin repeat domain 34C)
- KANSL1L (KAT8 regulatory NSL complex subunit 1 like)
- CD82 (CD82 molecule)
- ARTN (artemin)
- IDH3G (isocitrate dehydrogenase (NAD(+)) 3 non-catalytic subunit gamma)
- CCNH (cyclin H)
- C2orf68 (chromosome 2 open reading frame 68)
- BAHCC1 (BAH domain and coiled-coil containing 1)
- GCAT (glycine C-acetyltransferase)
- ERAP1 (endoplasmic reticulum aminopeptidase 1)
- EHD1 (EH domain containing 1)
- BNC2 (basonuclin zinc finger protein 2)
- GATA3 (GATA binding protein 3)
- DAP (death associated protein)
- BCAP29 (B cell receptor associated protein 29)
- TMEM258 (transmembrane protein 258)
- BBX (BBX high mobility group box domain containing)
- CCND2 (cyclin D2)
- KDELR2 (KDEL endoplasmic reticulum protein retention receptor 2)
- ZNF148 (zinc finger protein 148)
- DDX10 (DEAD-box helicase 10)
- CHML (CHM like Rab escort protein)
- ABI2 (abl interactor 2)
- TSR3 (TSR3 ribosome maturation factor)
- ODR4 (odr-4 GPCR localization factor homolog)
- CADM4 (cell adhesion molecule 4)
- GNAQ (G protein subunit alpha q)
- LMX1B (LIM homeobox transcription factor 1 beta)
- C1orf116 (chromosome 1 open reading frame 116)
- BAHD1 (bromo adjacent homology domain containing 1)
- MROH9 (maestro heat like repeat family member 9)
- MMP1 (matrix metallopeptidase 1)
- NPM1 (nucleophosmin 1)
- SZRD1 (SUZ RNA binding domain containing 1)
- SNTB2 (syntrophin beta 2)
- KLHL27 (kelch like family member 27)
- NUP85 (nucleoporin 85)
- TJP1 (tight junction protein 1)
- EPB41L2 (erythrocyte membrane protein band 4.1 like 2)
- CDC45 (cell division cycle 45)
- AGTR2 (angiotensin II receptor type 2)
- CLCN4 (Cl-/H+ antiporter 4)
- DHRS12 (dehydrogenase/reductase 12)
- DDR1 (discoidin domain receptor tyrosine kinase 1)
- MBNL1 (muscleblind like splicing regulator 1)
- GOLGA1 (golgin A1)
- HCG4B (HLA complex group 4B)

Down-regulated or lower (61):
- NUP133 (nucleoporin 133)
- STAT5B (signal transducer and activator of transcription 5B)
- CXCR5 (C-X-C motif chemokine receptor 5)
- TCERG1 (transcription elongation regulator 1)
- TMEM109 (transmembrane protein 109)
- H3C8 (H3 clustered histone 8)
- CREG1 (cellular repressor of E1A stimulated genes 1)
- KRTAP9-9 (keratin associated protein 9-9)
- TSPAN3 (tetraspanin 3)
- EXOSC4 (exosome component 4)
- ACTL7A (actin like 7A)
- AURKA (aurora kinase A)
- ANKLE2 (ankyrin repeat and LEM domain containing 2)
- ITGA8 (integrin subunit alpha 8)
- BICD2 (BICD cargo adaptor 2)
- CHD9 (chromodomain helicase DNA binding protein 9)
- CNOT4 (CCR4-NOT transcription complex subunit 4)
- BNIP3 (BCL2 interacting protein 3)
- BLTP2 (bridge-like lipid transfer protein family member 2)
- CNOT8 (CCR4-NOT transcription complex subunit 8)
- LHX1 (LIM homeobox 1)
- NALF1 (NALCN channel auxiliary factor 1)
- KDM6A (lysine demethylase 6A)
- AKR7A2 (aldo-keto reductase family 7 member A2)
- NOX4 (NADPH oxidase 4)
- SH3BP5 (SH3 domain binding protein 5)
- EIF2B1 (eukaryotic translation initiation factor 2B subunit alpha)
- BLMH (bleomycin hydrolase)
- FAM149B1 (family with sequence similarity 149 member B1)
- GNAS (GNAS complex locus)
- PPIA (peptidylprolyl isomerase A)
- CLDN11 (claudin 11)
- KCNK5 (potassium two pore domain channel subfamily K member 5)
- PRRC2C (proline rich coiled-coil 2C)
- DBH (dopamine beta-hydroxylase)
- ELOVL6 (ELOVL fatty acid elongase 6)
- CDK7 (cyclin dependent kinase 7)
- CCNK (cyclin K)
- IMPDH1 (inosine monophosphate dehydrogenase 1)
- ASAP2 (ArfGAP with SH3 domain, ankyrin repeat and PH domain 2)
- LINC00574 (long independently transcribed non-coding RNA 574)
- RADX (RPA1 related single stranded DNA binding protein, X-linked)
- NRSN2 (neurensin 2)
- IL17RC (interleukin 17 receptor C)
- OTUB1 (OTU deubiquitinase, ubiquitin aldehyde binding 1)
- FAM153A (family with sequence similarity 153 member A)
- TIMP2 (TIMP metallopeptidase inhibitor 2)
- DDX3X (DEAD-box helicase 3 X-linked)
- B4GALT4 (beta-1,4-galactosyltransferase 4)
- HTATSF1 (HIV-1 Tat specific factor 1)
- GARRE1 (granule associated Rac and RHOG effector 1)
- CAD (carbamoyl-phosphate synthetase 2, aspartate transcarbamylase, and dihydroorotase)
- BMP3 (bone morphogenetic protein 3)
- CUL9 (cullin 9)
- ASMTL (acetylserotonin O-methyltransferase like)
- HCN2 (hyperpolarization activated cyclic nucleotide gated potassium and sodium channel 2)
- ARHGEF6 (Rac/Cdc42 guanine nucleotide exchange factor 6)
- DDX6 (DEAD-box helicase 6)
- NUP153 (nucleoporin 153)
- NRF1 (nuclear respiratory factor 1)
- RFC2 (replication factor C subunit 2)
